# CPC006 HA1E 24H-zm 336372-102.71

Organism: Homo sapiens
Source: Enrichr library LINCS L1000 Chem Pert
Set type: genes differentially expressed after treatment with a drug or compound
Resource: https://clue.io/

Up-regulated or higher (85):
- DNAJB4 (DnaJ heat shock protein family (Hsp40) member B4)
- GABRP (gamma-aminobutyric acid type A receptor subunit pi)
- ASRGL1 (asparaginase and isoaspartyl peptidase 1)
- ZNF79 (zinc finger protein 79)
- EDA (ectodysplasin A)
- LAMB1 (laminin subunit beta 1)
- PSMG1 (proteasome assembly chaperone 1)
- LDLRAP1 (low density lipoprotein receptor adaptor protein 1)
- CHP2 (calcineurin like EF-hand protein 2)
- CFH (complement factor H)
- ZSCAN12 (zinc finger and SCAN domain containing 12)
- EHD1 (EH domain containing 1)
- MAPRE3 (microtubule associated protein RP/EB family member 3)
- ZRSR2 (zinc finger CCCH-type, RNA binding motif and serine/arginine rich 2)
- CA4 (carbonic anhydrase 4)
- INF2 (inverted formin 2)
- APBA1 (amyloid beta precursor protein binding family A member 1)
- TSPYL4 (TSPY like 4)
- ASCL3 (achaete-scute family bHLH transcription factor 3)
- RRP8 (ribosomal RNA processing 8)
- ITGA2B (integrin subunit alpha 2b)
- FAM50A (family with sequence similarity 50 member A)
- ABCD1 (ATP binding cassette subfamily D member 1)
- CTNNA1 (catenin alpha 1)
- ARIH1 (ariadne RBR E3 ubiquitin protein ligase 1)
- ETF1 (eukaryotic translation termination factor 1)
- ZZEF1 (zinc finger ZZ-type and EF-hand domain containing 1)
- NOP14-AS1 (NOP14 antisense RNA 1)
- GRID2 (glutamate ionotropic receptor delta type subunit 2)
- HDAC6 (histone deacetylase 6)
- AQP7 (aquaporin 7)
- ANXA11 (annexin A11)
- ZNHIT2 (zinc finger HIT-type containing 2)
- GPATCH1 (G-patch domain containing 1)
- ALMS1 (ALMS1 centrosome and basal body associated protein)
- CD33 (CD33 molecule)
- CD4 (CD4 molecule)
- ACTG1 (actin gamma 1)
- CCDC144A (coiled-coil domain containing 144A)
- ZNF84 (zinc finger protein 84)
- MACROH2A2 (macroH2A.2 histone)
- JUN (Jun proto-oncogene, AP-1 transcription factor subunit)
- ZP2 (zona pellucida glycoprotein 2)
- CLCNKB (chloride voltage-gated channel Kb)
- COL4A3 (collagen type IV alpha 3 chain)
- CGGBP1 (CGG triplet repeat binding protein 1)
- BMAL1 (basic helix-loop-helix ARNT like 1)
- ADCYAP1 (adenylate cyclase activating polypeptide 1)
- LINC01565 (long independently transcribed non-coding RNA 1565)
- CYP2W1 (cytochrome P450 family 2 subfamily W member 1)
- MSH6 (mutS homolog 6)
- ZNHIT1 (zinc finger HIT-type containing 1)
- SNCA (synuclein alpha)
- DNAH9 (dynein axonemal heavy chain 9)
- ZNF839 (zinc finger protein 839)
- ASPH (aspartate beta-hydroxylase)
- ITGA8 (integrin subunit alpha 8)
- ING1 (inhibitor of growth family member 1)
- SLC14A2 (solute carrier family 14 member 2)
- CYP51A1 (cytochrome P450 family 51 subfamily A member 1)
- CD209 (CD209 molecule)
- TACC2 (transforming acidic coiled-coil containing protein 2)
- ADCY2 (adenylate cyclase 2)
- CD80 (CD80 molecule)
- ADAM2 (ADAM metallopeptidase domain 2)
- POLR1HASP (POLR1H antisense, pseudogene)
- DRD2 (dopamine receptor D2)
- DMWD (DM1 locus, WD repeat containing)
- GADD45B (growth arrest and DNA damage inducible beta)
- ZSCAN16 (zinc finger and SCAN domain containing 16)
- CRY2 (cryptochrome circadian regulator 2)
- ZNRF4 (zinc and ring finger 4)
- DPM2 (dolichyl-phosphate mannosyltransferase subunit 2, regulatory)
- ZNF783 (zinc finger protein 783)
- DCAF10 (DDB1 and CUL4 associated factor 10)
- HLA-DMA (major histocompatibility complex, class II, DM alpha)
- ATXN2L (ataxin 2 like)
- APEH (acylaminoacyl-peptide hydrolase)
- ZNF93 (zinc finger protein 93)
- ZNHIT6 (zinc finger HIT-type containing 6)
- ZPBP (zona pellucida binding protein)
- PLS1 (plastin 1)
- ITFG2 (integrin alpha FG-GAP repeat containing 2)
- KIF5C (kinesin family member 5C)
- ZYX (zyxin)

Down-regulated or lower (101):
- ABCE1 (ATP binding cassette subfamily E member 1)
- ADAMTS7 (ADAM metallopeptidase with thrombospondin type 1 motif 7)
- AKT1 (AKT serine/threonine kinase 1)
- ALOX5AP (arachidonate 5-lipoxygenase activating protein)
- AMDHD2 (amidohydrolase domain containing 2)
- ANAPC5 (anaphase promoting complex subunit 5)
- ANKRD2 (ankyrin repeat domain 2)
- API5 (apoptosis inhibitor 5)
- APMAP (adipocyte plasma membrane associated protein)
- APOBEC3G (apolipoprotein B mRNA editing enzyme catalytic subunit 3G)
- ARHGAP28 (Rho GTPase activating protein 28)
- ATP2A3 (ATPase sarcoplasmic/endoplasmic reticulum Ca2+ transporting 3)
- ATP6V0A1 (ATPase H+ transporting V0 subunit a1)
- ATRX (ATRX chromatin remodeler)
- BATF (basic leucine zipper ATF-like transcription factor)
- BCKDHB (branched chain keto acid dehydrogenase E1 subunit beta)
- BCLAF1 (BCL2 associated transcription factor 1)
- CA12 (carbonic anhydrase 12)
- CALU (calumenin)
- CBFA2T2 (CBFA2/RUNX1 partner transcriptional co-repressor 2)
- CBX8 (chromobox 8)
- CCDC81 (coiled-coil domain containing 81)
- CDC14B (cell division cycle 14B)
- CDKN2D (cyclin dependent kinase inhibitor 2D)
- CEP135 (centrosomal protein 135)
- CHRDL1 (chordin like 1)
- CLCN7 (Cl-/H+ antiporter 7)
- CLEC16A (C-type lectin domain containing 16A)
- CLEC7A (C-type lectin domain containing 7A)
- CMAS (cytidine monophosphate N-acetylneuraminic acid synthetase)
- COPS7B (COP9 signalosome subunit 7B)
- COPS8 (COP9 signalosome subunit 8)
- CXXC1 (CXXC finger protein 1)
- CYP4B1 (cytochrome P450 family 4 subfamily B member 1)
- DLGAP1 (DLG associated protein 1)
- DLGAP4 (DLG associated protein 4)
- DRD1 (dopamine receptor D1)
- DSG2 (desmoglein 2)
- EI24 (EI24 autophagy associated transmembrane protein)
- EIF5A (eukaryotic translation initiation factor 5A)
- ENPP1 (ectonucleotide pyrophosphatase/phosphodiesterase 1)
- EP400 (E1A binding protein p400)
- FER (FER tyrosine kinase)
- FRZB (frizzled related protein)
- GABBR2 (gamma-aminobutyric acid type B receptor subunit 2)
- GMNN (geminin DNA replication inhibitor)
- GNB5 (G protein subunit beta 5)
- GNG13 (G protein subunit gamma 13)
- GTF2E2 (general transcription factor IIE subunit 2)
- HLA-DRA (major histocompatibility complex, class II, DR alpha)
- HNRNPH2 (heterogeneous nuclear ribonucleoprotein H2)
- ID3 (inhibitor of DNA binding 3)
- IDH3A (isocitrate dehydrogenase (NAD(+)) 3 catalytic subunit alpha)
- IQCH (IQ motif containing H)
- ITGB5 (integrin subunit beta 5)
- KDM4A (lysine demethylase 4A)
- L1CAM (L1 cell adhesion molecule)
- LAMB4 (laminin subunit beta 4)
- MAPK13 (mitogen-activated protein kinase 13)
- MAPKAPK2 (MAPK activated protein kinase 2)
- MLNR (motilin receptor)
- MPP3 (MAGUK p55 scaffold protein 3)
- MYO10 (myosin X)
- MYO1F (myosin IF)
- NAXD (NAD(P)HX dehydratase)
- NOTCH1 (notch receptor 1)
- NR3C1 (nuclear receptor subfamily 3 group C member 1)
- NRCAM (neuronal cell adhesion molecule)
- NRIP3 (nuclear receptor interacting protein 3)
- NUS1P3 (NUS1 pseudogene 3)
- ODR4 (odr-4 GPCR localization factor homolog)
- OPRM1 (opioid receptor mu 1)
- OXA1L (OXA1L mitochondrial inner membrane insertase)
- OXCT1 (3-oxoacid CoA-transferase 1)
- P2RY14 (purinergic receptor P2Y14)
- P4HA2 (prolyl 4-hydroxylase subunit alpha 2)
- POLD4 (DNA polymerase delta 4, accessory subunit)
- PPID (peptidylprolyl isomerase D)
- PPP1R14B (protein phosphatase 1 regulatory inhibitor subunit 14B)
- PRKAR1A (protein kinase cAMP-dependent type I regulatory subunit alpha)
- PRKAR1B (protein kinase cAMP-dependent type I regulatory subunit beta)
- PRKCI (protein kinase C iota)
- PSMD9 (proteasome 26S subunit, non-ATPase 9)
- PTPN13 (protein tyrosine phosphatase non-receptor type 13)
- RAD50 (RAD50 double strand break repair protein)
- RECK (reversion inducing cysteine rich protein with kazal motifs)
- RFC2 (replication factor C subunit 2)
- RREB1 (ras responsive element binding protein 1)
- SLC19A4P (solute carrier family 19 member 4, pseudogene)
- SLC26A1 (solute carrier family 26 member 1)
- SLC37A4 (solute carrier family 37 member 4)
- SOX11 (SRY-box transcription factor 11)
- TAFAZZIN (tafazzin, phospholipid-lysophospholipid transacylase)
- TAPBPL (TAP binding protein like)
- TMEM230 (transmembrane protein 230)
- TMT1A (thiol methyltransferase 1A)
- TNFRSF25 (TNF receptor superfamily member 25)
- TP53BP1 (tumor protein p53 binding protein 1)
- TRAPPC3 (trafficking protein particle complex subunit 3)
- YRDC (yrdC N6-threonylcarbamoyltransferase domain containing)
- ZFAND5 (zinc finger AN1-type containing 5)
